Gene set: CPC013 PC3 24H-BRD-K41931739-10.0
Species: Homo sapiens
Database: Enrichr library LINCS L1000 Chem Pert
Set type: genes differentially expressed after treatment with a drug or compound
Resource: https://clue.io/

Up-regulated or higher (20):
IGHA1 ACKR4 GYPA BIRC5 FAM234B CES2 GHRHR ERG APOBEC3A ATP6V0C GABRP ATF5 IFNA2 BAZ2A CCDC25 CASP10 BLK BUB1 COCH MAGEB2

Down-regulated or lower (19):
- ACSF2 (acyl-CoA synthetase family member 2)
- ASAP2 (ArfGAP with SH3 domain, ankyrin repeat and PH domain 2)
- BAG3 (BAG cochaperone 3)
- BNIP3 (BCL2 interacting protein 3)
- COL4A3 (collagen type IV alpha 3 chain)
- GAS2 (growth arrest specific 2)
- L1CAM (L1 cell adhesion molecule)
- LAMB4 (laminin subunit beta 4)
- LIN7A (lin-7 cell polarity scaffold A)
- MPP3 (MAGUK p55 scaffold protein 3)
- MPZL1 (myelin protein zero like 1)
- PHKA1 (phosphorylase kinase regulatory subunit alpha 1)
- PPP1R12B (protein phosphatase 1 regulatory subunit 12B)
- PTMA (prothymosin alpha)
- RAD50 (RAD50 double strand break repair protein)
- SLC25A13 (solute carrier family 25 member 13)
- SOX11 (SRY-box transcription factor 11)
- TCP10L (t-complex 10 like)
- USP15 (ubiquitin specific peptidase 15)
